Gene set: CRCGN017_MCF10A.WT.HP_24H:I01
Species: Homo sapiens
Database: Harmonizome dataset Carcinogenome Chemical Perturbation Carcinogenicity Signatures
Description: o-aminoazotoluene 99.8 um perturbation at 24 h in MCF10A.WT.HP (Carcinogenome)
Set type: small molecule perturbation
Association: gene-small molecule perturbation associations by differential expression of gene following small molecule perturbation
Measurement: gene expression by L1000 assay

Increased expression (88):
CXCL2, NUCB2, MSRA, GLRX, SQOR, UBE2L6, ISG15, HERC6, TNIP1, RELB, SLC2A6, STX4, OAS2, AGR2, CEMIP2, STAT1, CNPY3, IL1B, SLC27A3, IFI35, PARP12, EDEM1, WFS1, RPN1, IER3,
PTGS2, RIGI, RAP1GAP, BLCAP, E2F2, MX1, CTSL, IRF9, IFI6, TIPARP, DDX60, CHAC1, LRP10, MLLT11, PCK2, WIF1, ZC3H12A, FGFR4, PSMB9, UGDH, IFITM1, UBQLN2, NIT1, LARP6, IFIT1,
IRF7, IL4R, OAS1, C2CD2, KLC3, TM9SF3, ST6GALNAC2, IFI44L, APOL1, IGF2BP2, LY6E, PMP22, EPN2, CKAP4, FAH, ABCB6, HIP1R, IFI27, ARHGEF5, LPGAT1, GARS1, HYOU1, TSTD1, OXSR1, TRIB1,
TENT4A, CHIC2, SHMT2, DUSP4, OAS3, STXBP1, SPINT1, DCTN1, CANT1, ACAA1, IL15RA, KCTD5, PRAF2

Decreased expression (159):
MSMO1, HOXA5, CCNB2, CDC20, ZDHHC6, UBE2C, KIF20A, STMN1, HMG20B, CCNA2, PLK1, SOAT2, PSRC1, DCK, CDK1, UQCR10, TSC22D3, NLRP4, PARP2, NT5DC2, ALDOC, SDHB, POLE2, HOXA4, TOP2A,
YME1L1, HMMR, ETFB, HMGCS1, COG2, BIRC5, GTF2A2, LDHD, KHDC4, FABP5, SESN1, NRIP1, NUSAP1, ANGPTL7, PCNA, CDK7, IDI1, ZNF134, GABPA, HADH, PSMG1, AURKA, IKZF5, KIF14, MYBL2,
ASF1B, HMGCR, EZH2, OXA1L, GEMIN2, SMC4, YKT6, TMEM267, CENPA, TBP, HSD17B7, POT1, SH3D19, CD58, MVD, RACGAP1, NEK2, CDKN3, LAMTOR3, SLC25A40, CHODL, ATG3, SORBS3, DARS2, ECD,
CLPX, CCNB1, SMNDC1, FASN, SPAG5, NDUFB6, CDC40, PRPF18, HEATR1, ELP4, TPX2, PTTG1, CETN3, NLRP2B, CAPRIN1, PSIP1, KIF4A, OSGEPL1, ARHGAP19, MOCS2, TCERG1, NCAPH, SPDL1, PRC1, ARID4B,
AK6, MRPL39, HMGB2, TUBGCP4, LSM3, DLGAP5, CDCA8, CTNNAL1, PFDN1, CDCA3, ASF1A, SEC23A, GINS2, TMOD3, CD320, HOXA1, CYP51A1, SKAP2, EML4, DTYMK, ELOVL2, RFC3, ENOPH1, DCLRE1A, COQ3,
WDR83OS, MRPS16, RRN3, NUS1, CARMIL1, CENPN, MECR, LBR, PDLIM2, CHKA, RFC2, SHCBP1, MRPL11, PPP1R8, RPP30, UBR7, EAPP, RPA3, TYW1, MIS12, FBXO5, FDFT1, RPL39L, DLAT, TROAP,
PLP1, MLLT10, AGPS, ACYP1, SGCE, PCMT1, COX15, TAF9B, NSUN3
